# Baricitinib

Organism: Homo sapiens
Source: Harmonizome dataset DeepCoverMOA Drug Mechanisms of Action
Set type: drug perturbation
Association: gene-small molecule associations by differential expression of gene following small molecule perturbation
Measurement: protein expression by mass spectrometry

High expression (99):
CEMIP, CLK1, DOCK11, CCNL1, HSH2D, OASL, CYP1A1, CLK4, ZNF503, AMOTL1, TACSTD2, INO80B, FOXC1, KDM5B, SLC16A6, ZBTB38, PDIK1L, FURIN, PLAUR, CCNL2, VSNL1, CRY2, BAZ2B, FRRS1, B3GNT3,
DRC4, COQ10B, NOTCH3, MKNK2, IGF1R, FSD1L, MARK4, PDCD4, CREBZF, PIGW, CLDN3, ZNF594, ADAM19, DUSP4, PTPRF, MMP14, EIF4EBP2, STK35, GDF15, VDR, UBQLN4, GRB7, F2RL1, PTBP2, RITA1,
PTPRD, SPIN2B, PLIN2, CTHRC1, PSIP1, DLG5, ADGRV1, MAP3K1, SAP30BP, SESTD1, CEP57, CASP9, CDC42SE2, NBPF20, TRIAP1, HACD1, ORC1, HBA1, KPNA5, MOCS1, KMT5B, DUSP6, TNS2, SH3BP2, SCN11A,
ISL2, SPATA2, KDM3A, TJP3, SLC2A13, ARHGEF3, ANKRD13C, ACSL5, ATXN7L3B, TFDP2, CRBN, MARCKSL1, TFCP2L1, TIPE1, BUD23, HGH1, PPP1R18, GATA2, MAN1A1, PCMTD2, CSNK1G2, MKRN4P, CTTNBP2, DNAH9

Low expression (99):
- CPN1 (carboxypeptidase N subunit 1)
- TAFAZZIN (tafazzin, phospholipid-lysophospholipid transacylase)
- KMT2B (lysine methyltransferase 2B)
- DOP1A (DOP1 leucine zipper like protein A)
- NF1 (neurofibromin 1)
- TTLL4 (tubulin tyrosine ligase like 4)
- DCHS2 (dachsous cadherin-related 2)
- ADCY10 (adenylate cyclase 10)
- ADAM22 (ADAM metallopeptidase domain 22)
- CHST3 (carbohydrate sulfotransferase 3)
- ARHGAP44 (Rho GTPase activating protein 44)
- MCOLN2 (mucolipin TRP cation channel 2)
- CPA4 (carboxypeptidase A4)
- F3 (coagulation factor III, tissue factor)
- COL1A1 (collagen type I alpha 1 chain)
- AZGP1 (alpha-2-glycoprotein 1, zinc-binding)
- SETD9 (SET domain containing 9)
- CENPH (centromere protein H)
- CCN1 (cellular communication network factor 1)
- MT2A (metallothionein 2A)
- CRIM1 (cysteine rich transmembrane BMP regulator 1)
- RARG (retinoic acid receptor gamma)
- CSRP2 (cysteine and glycine rich protein 2)
- TTC14 (tetratricopeptide repeat domain 14)
- PEX2 (peroxisomal biogenesis factor 2)
- SLC10A4 (solute carrier family 10 member 4)
- RHOD (ras homolog family member D)
- AXL (AXL receptor tyrosine kinase)
- PLD6 (phospholipase D family member 6)
- IGFBP6 (insulin like growth factor binding protein 6)
- PAWR (pro-apoptotic WT1 regulator)
- NCKAP1L (NCK associated protein 1 like)
- RND3 (Rho family GTPase 3)
- HIPK1 (homeodomain interacting protein kinase 1)
- IRS2 (insulin receptor substrate 2)
- GGACT (gamma-glutamylamine cyclotransferase)
- VSIR (V-set immunoregulatory receptor)
- PMF1 (polyamine modulated factor 1)
- OPA3 (outer mitochondrial membrane lipid metabolism regulator OPA3)
- SAPCD2 (suppressor APC domain containing 2)
- COL12A1 (collagen type XII alpha 1 chain)
- MAFF (MAF bZIP transcription factor F)
- ELFN1 (extracellular leucine rich repeat and fibronectin type III domain containing 1)
- DUSP5 (dual specificity phosphatase 5)
- TMEM200A (transmembrane protein 200A)
- MERTK (MER proto-oncogene, tyrosine kinase)
- MITD1 (microtubule interacting and trafficking domain containing 1)
- KMT2C (lysine methyltransferase 2C)
- SDCCAG8 (SHH signaling and ciliogenesis regulator SDCCAG8)
- SYTL3 (synaptotagmin like 3)
- NRBP2 (nuclear receptor binding protein 2)
- SLC35F3 (solute carrier family 35 member F3)
- TAX1BP3 (Tax1 binding protein 3)
- ATF6B (activating transcription factor 6 beta)
- B2M (beta-2-microglobulin)
- ATG2B (autophagy related 2B)
- SUSD2 (sushi domain containing 2)
- CADPS (calcium dependent secretion activator)
- RNF130 (ring finger protein 130)
- ITGB8 (integrin subunit beta 8)
- BDNF (brain derived neurotrophic factor)
- TMEM120B (transmembrane protein 120B)
- RBM45 (RNA binding motif protein 45)
- DDX60L (DExD/H-box 60 like)
- TRAF3 (TNF receptor associated factor 3)
- DGKE (diacylglycerol kinase epsilon)
- USPL1 (ubiquitin specific peptidase like 1)
- CTNNAL1 (catenin alpha like 1)
- CCND1 (cyclin D1)
- MOB2 (MOB kinase activator 2)
- TPCN1 (two pore segment channel 1)
- DENND2D (DENN domain containing 2D)
- AZI2 (5-azacytidine induced 2)
- KHDC4 (KH domain containing 4, pre-mRNA splicing factor)
- RPL26 (ribosomal protein L26)
- ZDHHC21 (zDHHC palmitoyltransferase 21)
- BCL2L1 (BCL2 like 1)
- ZNF185 (zinc finger protein 185 with LIM domain)
- CNN3 (calponin 3)
- FBXO5 (F-box protein 5)
- GLI2 (GLI family zinc finger 2)
- CST6 (cystatin E/M)
- DUOX1 (dual oxidase 1)
- PROSER2 (proline and serine rich 2)
- ZFYVE19 (zinc finger FYVE-type containing 19)
- PHLDA3 (pleckstrin homology like domain family A member 3)
- LAMB2 (laminin subunit beta 2)
- BCAR3 (BCAR3 adaptor protein, NSP family member)
- GLUL (glutamate-ammonia ligase)
- NPTXR (neuronal pentraxin receptor)
- ADCK5 (aarF domain containing kinase 5)
- FHL2 (four and a half LIM domains 2)
- PKD2 (polycystin 2, transient receptor potential cation channel)
- HSCB (HscB mitochondrial iron-sulfur cluster cochaperone)
- SLC1A3 (solute carrier family 1 member 3)
- CAV1 (caveolin 1)
- NKAP (NFKB activating protein)
- CUEDC2 (CUE domain containing 2)
- TRIML2 (tripartite motif family like 2)

Link: https://pubchem.ncbi.nlm.nih.gov/compound/44205240
